Organism: Homo sapiens
Source: Harmonizome dataset LINCS L1000 CMAP Chemical Perturbation Consensus Signatures
Set type: small molecule perturbation
Association: gene-small molecule associations by differential expression of gene following small molecule perturbation
Measurement: gene expression by L1000 assay

Increased expression (1):
ALDOC

Set: JNJ-26481585
